# CRCGN010_HEPG2_24H:K01

Organism: Homo sapiens
Source: Harmonizome dataset Carcinogenome Chemical Perturbation Carcinogenicity Signatures
Set type: small molecule perturbation
Association: gene-small molecule perturbation associations by differential expression of gene following small molecule perturbation
Measurement: gene expression by L1000 assay

1,2-dichlorobenzene 40.4 um perturbation at 24 h in HEPG2 (Carcinogenome)

Increased expression (842):
SYNGR3, P4HTM, LCN2, TIMP2, TBC1D10C, ADGRE5, IGFBP3, CCDC85B, CHMP6, TIMM17B, OXCT1, PEX11A, CSK, MLLT11, FCHO1, IKBKE, SQOR, TGFB3, NANOS3, EVL, GSTZ1, ETS1, STX1A, TIAM1, TATDN2,
RRAGA, CYCS, DNM1, CBR1, ZBTB5, EPHB2, MAP3K4, CRTAP, GHR, MMP2, FOCAD, TREM1, KAT6A, PIK3R3, MUC1, STIMATE, C2CD2, PLP2, CDK6, DUSP4, HBA1, MAP7, CBR3, TESK1, RFX5,
DYRK3, NDUFV1, BACE1, SRD5A3, PAF1, INSL6, H2BC21, ARL4C, PRKAG2, PPP1CA, STAP2, RAC2, RELB, PHKA1, ICAM1, ADRA2C, ADRB2, PMAIP1, ASH2L, RFXANK, LNPEP, CREB3L4, DCTN3, GATA3, SOX17,
ALDH3B1, RAB11FIP1, LOXL1, RNF34, IGHMBP2, MYLK, KIFBP, DNMT3A, CDC45, PIH1D1, CD3E, GRM3, DPP3, RPL39L, MEIS1, INTS3, PPP4R3B, UNC93B1, TBP, KRCC1, TCEANC2, PDE6G, HRC, ELAVL2, CEBPZ,
CEBPD, KCNAB3, MINAR1, PRDM8, WNT4, CRH, PSMD9, MFAP4, POLD4, GPER1, TGM5, NFIL3, LIMD2, CCDC70, RPS26, PIGO, GPR143, ATP12A, POPDC2, CNGB3, RPL3L, P3H1, GP1BA, BDH1, APH1B,
CD320, MADCAM1, PYGM, SCAND1, LYRM1, EGR1, PDE6H, CD248, PDGFRB, LGSN, PSMC4, DGKE, LMTK2, CAPN1, DDHD2, PDCD5, UPK3A, KLRC4-KLRK1, PACRG, SLC25A46, SLC35H1, TMEM101, LSM1, TRPC7, ALDOC,
THSD7A, ARID5B, PLSCR1, CRYGA, LAG3, OR10C1, IKZF1, DIPK1A, VN1R1, PRKCH, DIRAS2, SLCO5A1, PAMR1, RPL6, ANAPC5, BBLN, COQ8A, TCTN1, KLHL22, RBKS, GABPA, CDKN2A, COL18A1, TPD52L2, UPK1A,
TH, SOX30, ZNF280B, GFRA2, CTNNA3, PLIN1, MAPKAPK5, RORB, USP19, LMAN1, GABRA5, TCERG1, MPHOSPH10, PRSS2, TLX2, GSTT4, CASS4, SIRPG, PTDSS2, MCUR1, KCNC3, UNC93A, GIPR, LRRC20, ADAMTS1,
DNM1L, SLC26A1, GABRA6, GRIN2D, COG2, LFNG, BICDL1, ZNF185, RAB4A, IKZF3, LEF1, ST3GAL5, ZFY, BUB1B-PAK6, VCP, NOX3, EIF4A3, PHOX2B, HTR3B, RAB40A, CCNF, PLD2, GALK1, ZNF442, NDUFS8,
FPGS, PAPPA, CD6, FPGT-TNNI3K, UNC5C, PZP, BRF2, TP53, SATB1, GABRB3, MALT1, LDB3, ZFPM1, CHRND, STRADA, COL14A1, CLPB, KLK6, NBEA, NSD3, HSPA1A, ARHGAP4, LTN1, SIPA1, EZR,
ADAM10, TP53BP2, TEF, ACACB, LRRN3, MAB21L1, ZNF589, USP21, CFAP43, CPPED1, KCNH1, STX17, IL17F, TMPRSS11E, NOL4, HLA-DRA, SLC35F5, TRIM25, HAND2, RPL37, MEIS2, KDM2A, SMU1, GFRA3, GZMM,
METTL16, PLPPR4, BTBD8, GRK2, EOLA1, GHRH, KCNB2, RAB27B, DBH, SSH3, ADAMTS9, CPT1A, LRRC8E, TAS2R4, KLK8, GPR75, ASMT, VTCN1, H2BC15, CLUL1, FAM149A, FAM107A, EXOC3, LUZP2, ITGB1BP2,
CD37, SLC7A10, TSPAN32, SPRR1A, CBL, PGLYRP1, LHX5, UCHL1, ARID4B, ZNF189, INPP4A, CASQ1, TSSK1B, CSF1R, COL5A2, GUCA1B, TMEM187, NRG2, KLRC4, CAV3, HMHB1, SH3BP1, HCRT, EDA2R, GAPDH,
SKI, SNRNP35, UBAP2, EOGT, TIMP4, SIRT4, SPX, GPD1, ENSA, PKD2L1, MPIG6B, PDIA2, UTY, PNMA3, NEUROD4, IRF5, OR2B6, TINF2, ONECUT2, VDAC3, UCN, SPRR1B, ADAM18, GOLGA7, RINT1,
TMEM80, ERN1, TMF1, RRP8, PADI4, TMEM144, SLC12A5, SCN1B, RCN3, VPS54, MYT1L, GP6, GULP1, ADPRH, KAZALD1, TUFT1, SLC2A6, COX6B1, SVEP1, COL13A1, ARL10, PPARGC1B, CCND1, RB1CC1, CDK20,
SCYL2, KISS1, NLRX1, GJD2, H2AC19, TCIM, F8A2, CHAC1, SELPLG, BABAM2, JAK3, CIDEA, PRPF8, OSBPL7, IFNA6, KLK15, ACTN3, ANXA3, ANO1, RGS7, ZNF75D, PHOX2A, ZNF248, NPAS1, HLX,
CTSK, MDH2, ADGRF1, GRM1, ZNF37A, NFX1, OR12D2, ZNF780A, KIT, PLXDC1, MMP11, IL3, LGALS13, PPEF2, GSTK1, PSIP1, CHRNA3, NEUROD2, GNAT2, AAMDC, LOC107985101, KRT37, CDK2AP1, CCL24, IFNA13,
DYNLT1, POLR1E, TMCC2, POU3F4, CHRD, ATP6V1B2, COX6A1, MSLN, DIABLO, MKRN3, MTERF4, NKX2-8, SH3TC2, PRAME, PADI1, EDC3, CDKL3, AOPEP, GPR4, ZNF141, BCKDHA, INSL4, MTMR14, OCEL1, PNRC1,
ACTG2, COL4A1, ADRA1A, ITGB8, KIAA0930, UCP3, NCAM2, P2RX2, RASSF9, STUB1, SOX1, EXOG, WNT3, SMARCD3, STYXL1, LAMTOR2, ZNF79, WNT11, TMEM151B, ATP6V1F, MAB21L4, SPATA31C1, GABRA1, CYP4F8, ENDOG,
NMRK2, KCNAB2, TNFRSF10C, IL4, APOLD1, ARL6IP4, RAD21L1, ARK2N, TWIST1, HSD17B14, KIAA0319, PPARG, CLTA, RFX7, TMEM156, CPLX3, SSX5, NABP1, PLAA, HBP1, TNMD, ST8SIA4, POLR2I, PHAF1, ARR3,
CCDC85C, AP3M2, EML1, PLEKHS1, TSPO2, MBNL1, LYRM2, RPS6, USH2A, EIF3K, FRK, STRA6, PROP1, PRLH, SLC22A14, KCNE4, TRPM1, KAT5, ATG13, DNAJA1, GPR87, DACH1, ZKSCAN8, COLQ, FOSL2,
SEPTIN4, PRSS58, IL5RA, NSDHL, TUBA8, FIG4, COMMD1, RAB1B, TNFAIP8L2-SCNM1, CXCR5, MEST, PAX9, IL36A, ROS1, CCL2, DDX51, ACO1, MAGEA9B, TEX12, TYK2, COX5A, OTULINL, NTSR2, TUBG2, CNTN2,
CDH20, KCNQ4, RNPEPL1, IL3RA, LRRC32, TBX21, GALT, DUSP28, OLFM4, RPLP0, IL12A, MAP9, ARFRP1, RPS16, IBSP, RPS12, UPK2, ATP5ME, HS3ST3B1, NEUROG2, TEX261, CACNA1B, MAEA, AFF3, LEP,
CCT7, SPON1, ADAMTS7, PAPOLB, RNLS, CCDC177, LIPE, TNIP3, UCMA, TDP1, TNFAIP2, DNAH2, RWDD2B, AGBL2, SULT1E1, RPS19, PRAMEF12, TRPM2, BBS10, GAST, MXRA7, DMTF1, BAG1, ELF3, SPATA6L,
PALMD, TZMP1, FOXO3, HTR5A, NARS2, ADAMTS20, NMUR1, NFIB, POU6F1, CPA2, REEP2, QARS1, SGSM3, PRSS3, UFD1, RFX3, DTNB, CRY2, MNS1, CHRNB4, ONECUT1, COL5A3, MTNR1A, MYH7, ANP32D,
TGFBR2, FBLN2, OTUD7B, LHX1, ARMC7, SEMG2, TPGS2, FOXN1, LPAR1, PARP2, TALDO1, CHMP7, RAD54L2, SLC18A1, GPR20, SLC45A2, KNL1, EPB41L4A, LRBA, SPAST, RECQL5, COBLL1, TRIM49B, PROCR, PRAMEF26,
LOC100996750, TRDN, PHLDB1, INO80D, MACO1, HSPB2, NDUFA8, RHBDF2, RABGEF1, CEND1, VHL, SLCO1B3, SOX21, AGPAT2, MLC1, YIF1A, NDUFS6, PIK3CG, MAB21L2, HS6ST1, CRISPLD2, CNTNAP3B, SNRPN, ANKS1B, PRH1-TAS2R14,
ATP5F1B, ERCC6, ZNF80, BPGM, SH3PXD2A, ADAM20, GRK1, TRIM29, MATCAP2, CSNK2B, RPS7, SCAMP2, BDKRB1, NAA10, MLANA, LATS1, TNFRSF1B, LRAT, TEX28, IL21, SLC4A1, MAPRE2, DCAKD, GRHPR, POLR3D,
GPR35, ISL1, FNBP1L, RPS13, PELP1, JPH2, AQP5, CD81, TULP1, FCAR, GPX7, GUCY2D, SOCS1, AQP6, DUS2, PPP1R17, MRPL33, PEAK1, RGS20, CD7, PTTG2, MOGAT3, POM121L2, MYRIP, QPCTL,
FAM171A1, CD8A, GML, CARD14, PIWIL1, INTS11, ZNF660-ZNF197, BRWD1, DEAF1, KCNQ3, AIRE, CDH22, IL16, MXRA8, LRRC37A3, DNAJC6, ZNF157, RGPD1, ASPN, S1PR5, DSCAM, WRAP53, MLLT3, RPS23, NDST2,
ECD, MRM1, TWSG1, CXCL2, OR7C1, ELOA2, NEU2, AOC3, CPLANE1, CPAMD8, MCPH1, SETMAR, SNCG, E2F6, PEX16, CYP2F1, IRGC, CST8, GABRR1, CKMT2, GABRB1, KCNK7, TPSAB1, CFAP68, GRIN2B,
GAN, SMPD2, KRTAP9-9, SLC5A7, CLDN11, SH2D2A, NRL, SPIB, MYL7, RPL7A, RPGRIP1, TRIM24, BFSP2, ABITRAM, WDR25, AGR2, ZNF460, RELN, CALU, VSNL1, FGF3, FXYD1, DUSP9, MROH9, AZU1,
RUNX3, PRKN, STUM, HROB, THRA, AUP1, SSTR2, CYP2C19, SNX7, RPS6KB2, GPR25, CRCT1, MCM3, IFT46, USP11, MSH4, MYBL2, MOXD1, CDK9, AIFM1, HCN4, BANP, CKMT1A, GBX2, CHRNA4,
POLR2L, CPNE7, NDUFAF3, NGB, KMT2D, RIMS1, IFT56, CHRNA6, UGT2B17, DCP1A, MUC16, RHCE, POLA2, HAPLN2, ADIPOQ, AGTR1, STXBP1

Decreased expression (267):
ITFG1, ZDHHC6, ANKRD10, ISOC1, GTPBP8, MAPK13, CDC25B, NGRN, CD58, YTHDF1, RPIA, SLC35F2, TIMM9, CRYZ, C2CD5, IDH1, HMG20B, FBXL12, ACOT9, THAP11, DHRS7, PPP2R5E, MRPS2, LAP3, TM9SF3,
CCDC86, PGAM4, TNFRSF21, USP6NL, SUV39H1, ABCF3, DYNLT3, CAB39, HIF1A, IARS2, PPP1R13B, SLC7A5, ABL1, ZMIZ1, ZNF586, UBE3C, BLMH, TOMM70, NLRP2B, RFC2, HSD17B10, YME1L1, HACD3, HEATR1, VKORC1,
PHKG2, TLR4, SEPTIN10, LY96, PRKCD, CHPF, LSM6, TOMM34, GNA11, TICAM1, NCK1, BTBD2, FOXJ2, PSMB8, POLE2, CCNB1, JUN, HYOU1, PID1, SYNE2, AGO1, PLEKHJ1, ERH, KHDC4, SPCS3,
TMEM126B, MTA1, KPNA3, UFM1, RBM15, CTNND1, PALS1, LHB, NOL11, SNTB2, ZW10, RPP30, SLF2, GMFB, BTBD1, PPDPF, ACTR10, TENT2, SOWAHC, STAT1, NVL, RAB21, BCKDK, PRSS23, BCL7C,
TCFL5, SPAG4, DCK, ABHD10, EEF1E1, BPHL, TXNDC15, MRGBP, VTI1B, RIPK1, ADO, SLC25A28, SMG8, LRIG2, EDEM1, NOC3L, SLC68A1, FERRY3, SLC12A8, MMS19, TOR1A, EMG1, ARHGEF18, RPN1, DENND1B,
MRPL57, RNF2, PRCP, PEX26, ZNF580, IGFBP4, RTN2, SDC4, CRELD2, CUL4A, LSM5, THUMPD1, RNFT1-DT, METTL4, GLOD4, PCBD1, ABHD6, FKBPL, CPNE3, PDSS1, RAD51AP1, GMEB2, LAPTM4A, EXTL2, DSE,
CNN3, CLPX, SLC25A24, MOK, CMC2, EIF2S1, RAB3GAP1, DDIT4, PARP4, NUP62, DNMT1, ZBTB20, HERC5, MOB3B, CFDP1, LDAF1, BBX, TAF5L, RNF128, SPATS2, MRPL16, PMM2, ZC3H14, TM9SF2, FAM174B,
BORA, MAIP1, UGT1A8, GSTO1, SDC2, ATP6V1D, HPS4, GID8, FZD6, ACOX2, POLR3E, SPINK2, SCAMP5, ADAM23, GBE1, ABHD3, TAGLN3, CES2, PSMD10, ZNF562, SLC9B2, CHI3L2, PSME2, TBPL1, NPM3,
BMPR1A, ACVR2A, TTPA, UBXN2B, DACT1, NT5DC2, SNCA, PARN, TOP2A, TTC27, COA7, FBXO46, BMP2, PDF, GATAD2A, PLIN3, ALG5, GPHN, CCDC47, PSMA3, WASF2, BUB1B, RYK, CD163L1, MTRF1,
NAE1, VEGFA, VDAC1, NUP155, DDX47, TXNL4B, SMYD2, NANOG, PSMB9, BARD1, PLEKHF2, AGPS, SLC26A2, ARHGAP12, SLC25A32, MDN1, UEVLD, BTNL3, ASCC3, OBI1, GPC4, PLIN2, PCID2, PARP1, FAM234B,
MRPL46, PECR, MPHOSPH6, ZFP36, GCSH, PHC1, SFXN1, ATG14, DCLRE1B, MAP2K1, PLEK2, IFRD2, EPB41L2, FUBP3, MTPAP, UBE2C, GFRA1
